CPC014 HT29 6H-BRD-U51951544-10.0
Homo sapiens, Enrichr library LINCS L1000 Chem Pert

Set type: genes differentially expressed after treatment with a drug or compound
Resource: https://clue.io/

Up-regulated or higher (51):
ACKR4, ACOX1, ACSF2, ADSL, AGER, AMOT, ANGPT2, APOE, ATF7IP, ATXN2L, C2CD2L, CARMIL1, CDH6, CDKL3, CNOT8, CPSF7, DECR2, DKFZP434A062, DOCK6, DPT, ERBIN, F3, GNAO1, GNG5, HSPA1L,
HTR2C, IER3IP1, IFI44L, LASP1, LHFPL6, MIIP, NOS2, NOTCH2, NR3C1, NR4A2, P2RX2, PGRMC1, PHC1, PRDM4, PROM1, PTMA, RNF19B, RPAIN, RRN3P1, TAF1D, TGFB2, TMEM156, ZKSCAN4, ZNF355P, ZNF443,
ZNF512B

Down-regulated or lower (156):
DSG2, AOAH, DPP6, ALX3, DMAC2L, GOSR1, ABHD2, JADE2, MAP2K5, SPAG7, ATG9A, CALM1, HAND2, AICDA, ZXDC, SMIM2, ATP8B4, ADCK2, FCHSD2, AASS, RALA, DLEU1, CTRL, CAPZB, C12orf43,
TCERG1, EIF4A1, BHLHE40, GJB1, RHOV, CSF3, PAX8, ASIC2, PSMD10, PCM1, CHIC2, TWF2, CALU, AOX1, SMNDC1, CYLD, CD6, CCT8, CYP4A11, STAT5B, ADAMTS7, CHTOP, ABCF2, ZNF586, ZWINT,
GNG11, CROCC, ANK1, FOXJ2, STAT3, CYP27B1, GOLGA2, AMACR, ACAT1, CASP6, DIRAS3, KIF14, STUB1, KLHL21, ACTR5, APOBR, CREB3L1, NPRL2, DENND1C, PVRIG, DHPS, CCHCR1, ARPC2, CYP3A43, PLAAT1,
ELAC1, DDIT4, JPT2, EED, ALOX12, ASB1, NNT, BAD, YJU2, SH3BP5, RAB3GAP1, MNAT1, CA4, PSMD2, ESR1, ATXN7L1, CD63, SGCB, BSPRY, EIF2B1, ABCF1, APEH, PSPN, FAM13A, PPIL2,
ARHGEF17, HS3ST1, COPS7A, LIPA, GUCA1A, NUSAP1, ANGPTL2, ARID5B, DSN1, ATP2B4, ABCA5, ZSWIM1, CASP3, AURKA, JMJD6, DEGS1, IFNA2, FOXG1, AUH, ABCD2, SESN1, DNAJA3, ZXDB, CTSE, CD84,
ARHGAP32, HNRNPH2, DPYSL3, HROB, ARHGAP25, ICAM3, KLF9, FXYD5, CENPM, DCAF8, FLOT1, IDS, CCN2, RPN1, P4HTM, FFAR2, ARSD, HSP90AB1, CCNT2, CBR3, USP14, HDAC6, FKBP4, AMDHD2, CTF1,
ABCA6, CCR9, PAXBP1, ANXA11, SOX11, CPSF1
